# PSI-6130

Organism: Homo sapiens
Source: Enrichr library LINCS L1000 Chem Pert Consensus Sigs
Set type: genes differentially expressed after treatment with a drug or compound
Resource: https://maayanlab.cloud/sigcom-lincs/#/Download

Up-regulated or higher (247):
MOB4, OIP5, RDH14, L1CAM, FABP4, RARRES2, CHORDC1, COL14A1, SGPL1, AASDHPPT, CAV1, RUNX3, TRAPPC2, RAB2A, GULP1, TXNDC9, HAPLN1, PTS, LDB2, TIAM1, MCM6, AMDHD2, KRT13, PUF60, DHRS2,
NCAPD3, PSMD11, ZDHHC17, ITIH5, LSM5, PSMA3, FAM3C, ABHD3, SAR1B, TSPAN13, LYZ, CAMK2N1, TIMM9, FLT3, CA2, SELENOT, CAV2, SPON2, CEP170, LHFPL6, SMPDL3A, IGF1, LPIN1, CDKN1C, RPS27L,
PSMA6, SERPINB9, IDH3A, NPY1R, HSPA8, FGFR2, MCM2, PTPRE, ABHD17B, PNO1, F2R, KAZN, TRMT61B, PGF, CDKN2A, PCNA, WASHC4, PSME2, NUSAP1, BAALC, TBX3, SST, SIX1, IRF4, TFPI,
NRIP1, TMPO, IFI27, DUSP6, POLE2, MTMR9, KRT7, HTATIP2, MMADHC, PLK2, AP5M1, AKAP12, CD200, IGFBP4, LAMP5, KBTBD11, EEF1D, KRT19, HGF, CCND1, CRIP1, DUSP7, SERPINB4, RBP1, FXYD6,
CRLF3, APBB2, CGRRF1, ENPEP, EIF5, RMDN1, LMO2, GNAI1, DYNLT3, CHN2, APIP, MCAM, HOXC6, EAF2, DUSP11, ITM2C, ZNF706, STK17A, SLC30A1, C7, JPT1, SNTB1, SIAH2, CPOX, HHEX,
PLAT, PAFAH1B1, TMEM100, SLC19A2, COXFA4L2, ERLIN2, HBB, RFX5, RPS5, SAMD4A, RAB33A, AMOTL2, SUV39H1, POLG2, SPRY4, HLA-G, CALML5, NREP, CHMP2B, PLAC8, XPO7, TMEM135, LY6E, S100P, TCF21,
CLEC11A, CAPN6, CDC27, TYMS, NAT1, CD36, PXDN, F2RL1, MRPL13, HSPB8, EAPP, FZD6, HILPDA, CCNG2, EGLN3, SLC35A5, UBE2A, SC5D, PFDN4, ETFA, FRZB, CSTA, TMEM70, CCL19, LGR4,
FASTKD3, IRF8, PRDX2, COL15A1, ASCL1, RGS5, GREM1, GALNT3, TIPIN, MRPL49, EEF1A2, CXCL12, CFD, RRM2, RUVBL1, TFF3, ADGRG2, PSMD12, UBE2N, PDZK1, ATG3, EFHD2, TAP1, TIGAR, SUB1,
ACAT2, ARG2, ELK3, TMSB15A, ENOPH1, RNF125, NXT2, KRT8, ZBED2, LIPT1, ABCG2, CAVIN3, HOPX, FEN1, CDKN2C, JADE3, DNASE1L3, TFF1, PAX5, GOLT1B, PCLAF, CALCA, PEG3, CLDND1, ERVMER34-1,
ZBTB1, TFRC, NID1, IMP3, PANX1, THAP11, TMX1, CXCL14, NOL11, SDHD, MME, PPARG, ADGRG6, MT2A, TBL1XR1, CENPX, HSD3B1, CDC7, ACAT1, EDNRB, GAB2, LPCAT1

Down-regulated or lower (246):
ABCA1 ABCC3 ABCC4 ABCC6 ABLIM1 ACOT13 ACOX2 ACP5 ACSM3 AK4 AKR1C1 AKR1C2 AKR1C3 ALDH3B1 ALDH6A1 ALOX5 ALOX5AP AMT ANG ANXA11 AQP9 ATF3 ATP7A AUTS2 BUD23
C3AR1 C5AR1 CARMIL1 CASC3 CASP10 CCL20 CD14 CD163 CD44 CD59 CEACAM6 CEP70 CFB CFI CHI3L1 CHI3L2 CHIT1 CHL1 CKB CLEC5A COL1A2 COLEC12 CP CPM CRISP3
CRYL1 CSGALNACT1 CTSB CTSS CUL4B CXCL1 CXCL2 CXCL3 CXCL5 CXCL8 CYBB CYP1B1 DAB2 DAPK1 DDIT4 DEPP1 DHRS3 DPYSL3 DRC9 E2F2 EFHC2 EFNB2 EIF3A ELF3 EPHA4
EPHX1 EPHX2 EREG FAM171A1 FBP1 FN1 FOXJ1 FPR1 FPR3 FTH1 FURIN FXYD2 GABRB1 GALNT12 GIMAP4 GLG1 GLUL GMPR GPNMB GPRC5B GRIA2 GSDME GTF2IRD1 HP HPSE
ICA1 IFI44L IFT122 IGSF3 IL1RN IL7R INHBA IQCK ITGA2B ITGAM JAG1 KDELR1 KIF1B KIF5B KLF5 KLF9 KRAS KRT5 LAPTM4B LAPTM5 LEFTY1 LHFPL2 LRIG1 LTBP1 LTF
LYN LZTS3 MANSC1 MAP7 MCTP1 MEIS2 MICAL2 MLF1 MLLT3 MMP12 MMP9 MRPS16 MSRB2 NAV2 NDP NEBL NFAT5 NINL NME5 NMT2 NPC2 NRIP3 NT5E NTRK2 NYNRIN
OAS1 OXA1L P4HA1 PARD3 PCDH9 PDP1 PDZK1IP1 PER1 PER2 PEX6 PFKP PGAP3 PHGDH PIGR PLAUR PLBD1 PLTP PNKP POSTN PPM1H PPOX PPP1R13B PRAME PTPRK PTX3
PYGB QDPR RAB14 RABGAP1 RBP4 RCBTB2 RELB RNASE1 RNASE6 RNF167 RUBCNL SAT1 SCD SERPINA1 SERPINA3 SERPING1 SIRT3 SLC11A1 SLC25A14 SLC37A4 SLC67A1 SLC7A11 SLC7A7 SLC7A8 SLPI
SMARCA1 SND1 SNTB2 SOD2 SORBS2 SOX9 SPOCK1 SPP1 SRC SSBP2 STIMATE SYNJ2 TAGLN2 TAL1 TGFBI TKT TLR1 TLR4 TM4SF1 TMC5 TMEM158 TMEM231 TNFAIP3 TNFRSF11B TNFSF13
TNIK TPCN1 TPD52L1 TREM1 TRIP6 TRPM4 TRPS1 TSPYL5 TUBA4A TULP4 TXNIP UCHL1 UNC13B VSIG4 VTCN1 VWA5A YME1L1 ZBTB38 ZC3H12A ZIC1 ZNF91
